# FLCN (DataSet_03_077)

Organism: Homo sapiens
Source: KnockTF
Method: differential expression after knockdown or knockout of a transcription factor or cofactor; direction is not given

Most changed genes, in the source's order (500):
COLCA1, NCF2, CECR7, C9orf152, HSD11B2, LRRTM4, GPR88, PSCA, KIF27, ZNF750, CYP7A1, DAPL1, SAXO2, IL5, CIMAP1C, NLRP7, NDST3, LINC01530, IL26, MORC1, TIPE3, HYAL3, P2RY1, RASGEF1C, LANCL3,
ADGRE1, GLIS1, MIR646HG, IZUMO1, TMEM26, S100A7, GPR87, SLC4A10, FMR1NB, SI, OTX1, B4GALNT2, SLCO4A1, SLC6A14, PXT1, ACOT12, TEDDM1, PTPN20, SMTNL2, NPVF, TSSK1B, PROKR2, ARHGAP36, EGFL7, NYNRIN,
TLX3, IYD, PRM3, KIAA0087, NSUN7, TPTE, HMCN1, PLXNB3, LAG3, ZNF584, ESX1, MAGEE2, HCK, SEMG2, SYNPR, FETUB, PKDREJ, TAAR2, DEFB127, POTEM, TXK, GGT6, RDH16, CCDC38, IFNK,
FOLR3, GNA15, CORO2B, CCL20, ALDH1A2, IFNA4, ZNF154, MYH4, DPEP3, EPHX3, BTK, DACT1, NTS, SLC4A3, PHOSPHO1, NHS, MAP3K15, IGSF6, HTR3B, CT62, TTTY7, NLRP14, FLT3, IL12B, ODAD1,
AZGP1, KRT6A, FGFBP2, HCG4, GABARAPL3, ZBTB8B, NLRP5, ZNF488, DMRT1, MUC16, TTTY10, OR2B6, EMP1, ACER1, TMEM35A, HCG27, UGT2B4, MGAT4C, LELP1, HS3ST6, CRYBA1, ATP4A, EFNA1, SPATC1, TMEM95,
IGFL2, NT5M, NKAIN3, GABRR3, MIR4313, OPCML, SCN3A, ACTA1, PZP, SSTR5, CST9, RNF43, CETP, FOS, TMEM176A, JSRP1, GKN2, SLC27A6, GNRHR2, PXDNL, ESM1, KIF19, KCNH1, CCDC69, C1orf210,
ZNF517, IGFBPL1, CFAP57, AKT1S1, OR10A5, CMTM2, LOC284798, CLDN14, POLR3E, CLDN20, FLJ16779, F9, LDHAL6A, SERPINB11, CCL19, TRPM5, NCALD, KCTD21, SPARCL1, GAL3ST2, RAPGEFL1, TXNDC2, FLJ25758, KCNK13, SCNN1D,
LILRP2, CLRN3, FRRS1, GPX5, PRSS50, LDHD, PCDHB1, DKK4, PKD1L1, HSD17B2, WFDC10A, HEATR4, H2BC1, PURB, EDA2R, MAK, OOEP, LOC286367, ARL11, SNORA65, CTXN3, H2BC11, IGLL1, IRGM, H3C3,
FCGR1A, ZNRF4, RBM46, DPYS, ADGRF4, PRTN3, NRL, RPTN, ZBTB22, MEPE, CHAT, PRR18, CHRNB4, SYCP1, PC, LOC100294145, IL21, MOS, CD177, FGFBP1, VN1R5, LOC283038, PAQR6, NEBL, IL12RB2,
OR4D2, CD300LF, ITGB1BP2, CNTF, OIT3, CCDC81, RSPO4, SCN10A, CPA1, SLITRK2, MTTP, FUT5, ZNF662, MMP13, MX2, CDC6, CST1, CCDC158, BHLHE23, SNCB, CHCT1, CLMB, SMR3B, POU6F2, DNAJC5G,
PDZRN3, RSPH9, SLN, RAB17, GSTA3, PRDM7, TMEM191A, TMEM125, MAGEA6, LOC100131496, ZMYND15, MYBPC2, KCNS3, SOX3, ARHGEF33, FLJ13224, TNFRSF4, SPOCD1, MYOM1, TRIL, TNNI3, GNA14, CLVS1, RASL10A, ULBP1,
XRCC3, FAM111B, C16orf78, SALL4, AACSP1, FSCN2, FABP2, TECRL, HPDL, EIF1AY, KRTAP9-9, CNTD1, ANKRD35, KRT19P2, LOC339568, PLA2G7, KLKB1, OR3A2, LRRC37BP1, CD8A, FFAR2, MTNR1A, TAS1R2, LOC284294, CCDC106,
NLRP9, NRXN2, LOC440704, GGTLC2, PTH, GALK1, SLC5A11, PIM2, ZNF423, HBM, CTCFL, DOK5, FAM151A, PRSS2, SPG7, HPGD, PSORS1C1, GUSBP1, CDT1, PLTP, SFTA1P, GRIA1, SPAG11A, SLCO2A1, PCDH12,
SNX30, CPB2, PDE1B, FGF21, CIDEA, CDKN2B, EGOT, EFHD1, USP26, REG3G, CCND3, KRT13, CCDC83, KLHL32, ALG12, SACK1B, MNDA, NLRP6, MAP4K2, CBLN1, RDH12, GPR158, LOC401463, NPC1L1, CCL7,
IL25, SERPING1, FAAH2, CHRM1, ABCG8, CREB3L3, GNAT1, USH1G, COL6A3, FER1L5, LY75, LYG1, PPEF2, KCNH4, INHA, U2AF1L4, CD5L, RNASE3, DLL1, APOD, TBC1D28, SERPINI2, ABCC11, TYROBP, SIRT4,
RASAL3, TMEM190, ATAD2, FLJ39080, SMG6, IL6, COX8C, AMELY, GAGE1, SYN3, RETNLB, TEX12, SECTM1, FAM163A, PDZD9, ASB15, PCDHGB6, PLCD1, EPHA3, CRYGC, DNMT3L, HTR1A, ZFP92, ATXN8OS, ZNF367,
OR5V1, TMEM102, MYH1, LOC145474, PARP15, UCN3, NEIL3, S1PR3, BSPRY, DYNLT5, PIK3CD-AS1, PORCN, KIAA0408, IL17B, CHRM2, LINC01512, FAM47C, TAS2R13, KRTAP9-3, ANKRD30B, CLDN7, LOC283731, APRG1, PRSS3, HSD17B8,
LINC02915, ADCY8, NOL4, TGIF2LY, EVI2B, HIGD1B, WNT10B, SPATA12, MAGEA4, MGC27382, AFMID, TP53INP2, FMO1, ITIH1, HCG11, KLF1, EDDM3B, LINC01555, APOA5, OTOS, SYP, ENKUR, PGBD1, MT1M, ENPP7,
ADAM3A, DCAF12L1, GMNN, CRYGA, GBX1, LOC100129620, CFAP276, UGT2B17, OLFM3, CFAP161, KRTAP2-1, HTR4, CD52, ZNF461, LOC284632, NAALADL2, FAM3B, FLG2, MYH15, OR2B2, PPIEL, C5orf47, TES, IL19, OR1A1,
TSGA10IP, CFAP96, TXLNB, ZWILCH, RYR1, TM4SF20, LRRC38, THEM5, C9, PAGE1, SORCS3, RPS6KA5, RTKN2, ALX3, CIMAP1A, ZNF804B, PAGE4, KANK3, HS3ST5, RXRG, C6orf132, CRYAA, GZMM, SLC26A10P, RALYL
